Gene set: DTP3_COLO 205
Species: Homo sapiens
Database: Harmonizome dataset Tahoe Therapeutics Tahoe 100M Perturbation Atlas
Description: DTP3 perturbation in COLO 205 cell line (Tahoe Therapeutics)
Set type: drug perturbation
Association: gene-drug perturbation associations by differential expression of gene following drug perturbation
Measurement: gene expression by RNA-seq

Increased expression (100):
LMO7 DNAJC15 LRCH1 MLPH SRRM2 ARGLU1 SMAD3 MYH9 SPTBN1 EPHB2 VEGFA SLC2A1 AKAP13 SORBS1 NCOR2 ASPH SH3PXD2A DST MSI2 FAT1 ABHD2 YAP1 TRIO CTNND1 MGAT5
PACSIN2 ARHGEF10L HDAC4 SHB HUWE1 DSCAM PDXDC1 APP BICRAL SIPA1L2 KDM4C VMP1 EEF2 DIAPH1 TRERF1 NFAT5 LCN2 CDHR2 SEPTIN9 DIP2B CHST11 ATXN1 HNRNPA1 B4GALT5 HNRNPU
NIBAN2 AFF1 ACIN1 HIVEP2 LUC7L3 NONO KRT8 ANKRD11 NKD1 OGT SYNE2 DSPP TEAD1 ATP11A RBM39 PPP1R15A PADI1 APOL1 MACF1 HNRNPC MINK1 TCF7L2 SLK FNIP2 STYXL2
MYO10 SFTPA2 RERE RPL3 SAMD4A CTNNA1 HKDC1 EIF4B PCBP2 CDK5RAP3 APOL2 PUM1 IFNGR1 RBM26 LRBA HYOU1 CREB3L2 ERCC5 TMEM65 PDZD8 KIF16B MPRIP MYO1E ITGA6 PFKP

Decreased expression (100):
- TPT1 (tumor protein, translationally-controlled 1)
- GAPDH (glyceraldehyde-3-phosphate dehydrogenase)
- SCD (stearoyl-CoA desaturase)
- HSPA5 (heat shock protein family A (Hsp70) member 5)
- XAF1 (XIAP associated factor 1)
- PARP14 (poly(ADP-ribose) polymerase family member 14)
- PLSCR1 (phospholipid scramblase 1)
- RIGI (RNA sensor RIG-I)
- H1-0 (H1.0 linker histone)
- STAT1 (signal transducer and activator of transcription 1)
- NPSR1 (neuropeptide S receptor 1)
- TXNIP (thioredoxin interacting protein)
- HSP90B1 (heat shock protein 90 beta family member 1)
- EGLN3 (egl-9 family hypoxia inducible factor 3)
- SP100 (SP100 nuclear body protein)
- TM4SF1 (transmembrane 4 L six family member 1)
- IFI6 (interferon alpha inducible protein 6)
- EGR1 (early growth response 1)
- PMP22 (peripheral myelin protein 22)
- RSAD2 (radical S-adenosyl methionine domain containing 2)
- PARP4 (poly(ADP-ribose) polymerase family member 4)
- VCL (vinculin)
- STS (steroid sulfatase)
- ARL6IP1 (ARL6 interacting reticulophagy regulator 1)
- IFIT3 (interferon induced protein with tetratricopeptide repeats 3)
- NT5C3A (5'-nucleotidase, cytosolic IIIA)
- ZMYND8 (zinc finger MYND-type containing 8)
- RPLP1 (ribosomal protein lateral stalk subunit P1)
- MX2 (MX dynamin like GTPase 2)
- GNAS (GNAS complex locus)
- ANXA2 (annexin A2)
- MUC20 (mucin 20, cell surface associated)
- PATJ (PATJ crumbs cell polarity complex component)
- NCOA7 (nuclear receptor coactivator 7)
- RABGAP1L (RAB GTPase activating protein 1 like)
- PTMA (prothymosin alpha)
- TMSB10 (thymosin beta 10)
- PDIA3 (protein disulfide isomerase family A member 3)
- PERP (p53 apoptosis effector related to PMP22)
- RPL34 (ribosomal protein L34)
- ZBTB20 (zinc finger and BTB domain containing 20)
- UBC (ubiquitin C)
- NCKAP5 (NCK associated protein 5)
- SQSTM1 (sequestosome 1)
- TNRC6B (trinucleotide repeat containing adaptor 6B)
- ARF1 (ARF GTPase 1)
- ERO1A (endoplasmic reticulum oxidoreductase 1 alpha)
- DDX60L (DExD/H-box 60 like)
- UFM1 (ubiquitin fold modifier 1)
- RPS6 (ribosomal protein S6)
- ERBIN (erbb2 interacting protein)
- NF1 (neurofibromin 1)
- HLA-E (major histocompatibility complex, class I, E)
- STAU1 (staufen double-stranded RNA binding protein 1)
- RPS8 (ribosomal protein S8)
- S100A10 (S100 calcium binding protein A10)
- GOLGB1 (golgin B1)
- FTH1 (ferritin heavy chain 1)
- AHI1 (Abelson helper integration site 1)
- HMGB1 (high mobility group box 1)
- RPL35A (ribosomal protein L35a)
- NIPSNAP2 (nipsnap homolog 2)
- KLF6 (KLF transcription factor 6)
- SSH2 (slingshot protein phosphatase 2)
- SLC38A1 (solute carrier family 38 member 1)
- GCC2 (GRIP and coiled-coil domain containing 2)
- ANKRD10 (ankyrin repeat domain 10)
- RBBP6 (RB binding protein 6, ubiquitin ligase)
- IFIH1 (interferon induced with helicase C domain 1)
- TMEM263 (transmembrane protein 263)
- FBXO34 (F-box protein 34)
- VDAC1 (voltage dependent anion channel 1)
- RPS24 (ribosomal protein S24)
- TAS2R14 (taste 2 receptor member 14)
- ABLIM1 (actin binding LIM protein 1)
- APOL6 (apolipoprotein L6)
- CANX (calnexin)
- FTL (ferritin light chain)
- ENO1 (enolase 1)
- COPB1 (coat protein complex I subunit beta 1)
- XRN1 (5'-3' exoribonuclease 1)
- MX1 (MX dynamin like GTPase 1)
- RAB1A (RAB1A, member RAS oncogene family)
- BLZF1 (basic leucine zipper nuclear factor 1)
- SPATS2L (spermatogenesis associated serine rich 2 like)
- SAMD9 (sterile alpha motif domain containing 9)
- EIF2AK2 (eukaryotic translation initiation factor 2 alpha kinase 2)
- LYZ (lysozyme)
- RAB7A (RAB7A, member RAS oncogene family)
- RPS11 (ribosomal protein S11)
- SAMD9L (sterile alpha motif domain containing 9 like)
- OAS2 (2'-5'-oligoadenylate synthetase 2)
- TMEM62 (transmembrane protein 62)
- RPL12 (ribosomal protein L12)
- NT5C2 (5'-nucleotidase, cytosolic II)
- ZKSCAN1 (zinc finger with KRAB and SCAN domains 1)
- CLYBL (citramalyl-CoA lyase)
- ITFG1 (integrin alpha FG-GAP repeat containing 1)
- IRF2BP2 (interferon regulatory factor 2 binding protein 2)
- SAMD12 (sterile alpha motif domain containing 12)
